# Rofecoxib

Organism: Homo sapiens
Source: Enrichr library LINCS L1000 Chem Pert Consensus Sigs
Set type: genes differentially expressed after treatment with a drug or compound
Resource: https://maayanlab.cloud/sigcom-lincs/#/Download

Up-regulated or higher (248):
ABHD10, ABLIM3, ACADSB, ADAMDEC1, ADH1C, ADM, AGTR1, ALB, ALCAM, ANG, ANGPTL3, ANO1, ANXA3, AP1M2, APEX1, APOA1, APOC3, ASGR2, ATP8B1, ATP9A, ATXN10, AZGP1, BACH2, BEX3, BIK,
C1QA, C1QB, CA8, CALML3, CAMK2N1, CASP1, CAV2, CBFB, CBX1, CCDC86, CD163, CD44, CD59, CDC25A, CDC25B, CEP57, CERS2, CFH, CFI, CISH, CLC, CLU, CNOT4, COG5, COG7,
COL4A5, CRP, CSE1L, CSRP2, CXCL13, CXCL9, DCPH1, DICER1, DIO2, DKK3, DNAJA3, DPYD, DTL, DYNLT3, E2F2, ECHDC3, EFEMP1, EHHADH, EIF5, EPCAM, EPHA3, EPHB2, ETS1, F5, FANCI,
FBXO21, FCGBP, FERMT1, FJX1, FMO5, FOXE1, FOXF1, FTO, FUT8, FXYD3, FXYD5, GAB2, GAL, GAPDH, GATA3, GATA6, GBP1, GC, GCH1, GDI2, GFRA1, GINS1, GINS2, GPX2, GSTA1,
HACD3, HHEX, HILPDA, HIRA, HMGB2, HMGCS2, HP, HPX, HS3ST3A1, HYOU1, ID1, ID3, ID4, IFI16, IGF2BP3, IL6ST, IMPACT, ITGAE, ITPRID2, KCTD3, KIAA0040, KIF5C, KLK8, KRT15, KRT23,
LAMTOR5, LAPTM5, LEF1, LTBP1, MAGI2, MAOB, MAP3K5, MAP7, MAPRE1, MATN2, MB, MBOAT2, MCM10, MCM2, MKI67, MMP12, MMP9, MSH6, MT1E, MT1F, MT1G, MT1H, MT1HL1, MT1X, MTCL1,
MYB, MYOF, NEBL, NIT2, NOC3L, NOVA1, NPL, NRIP1, NSDHL, NTRK2, NUP37, NUP43, NUSAP1, ORM1, OXTR, PBK, PCSK6, PDGFC, PERP, PEX11A, PIP, PKP2, PLEK2, PLG, PLK1,
PLSCR3, PMP2, PRC1, PRG2, PRKAR2B, PSMA3, PSRC1, PTHLH, PWP1, PXDN, RAB25, RAD23B, RAP1GDS1, RASSF2, RBBP8, RETN, RMND1, RNF138, S100A14, SCUBE2, SEMA5A, SEPHS1, SERPINA1, SERPINA3, SERPINA5,
SERPINB5, SFRP1, SH3TC1, SHTN1, SKP2, SLC12A2, SLC27A2, SLC2A10, SLC39A14, SLC39A6, SLCO1B3, SMC2, SNRPD1, SORD, SPC25, STC1, SYBU, SYNCRIP, TACSTD2, TBC1D4, TBX3, TF, TFAP2C, TFPI, TGFBI,
TIAM1, TIPIN, TM2D3, TM4SF1, TMED5, TMEM14A, TMEM176A, TMEM176B, TMSB15A, TOX3, TRPS1, TYMS, UGT2B28, UGT2B4, UST, VNN1, VTN, WNT5A, WWP1, XPO7, ZNF586, ZNF638, ZWINT

Down-regulated or lower (241):
RHOF, CDKN2C, CLCN7, IL6, PSIP1, ANKRD11, YBX3, RAMP1, UPP1, NOTCH3, FAM131A, QPCT, WIPI1, BHLHE41, CHRDL1, STUB1, ABHD6, TGFB1, CD36, ICAM2, DHRS11, SSBP3, PSAT1, KLF2, FADS1,
ANO3, TLK2, FNDC3B, TM7SF2, FADS2, JAG1, MN1, PAPSS1, BSCL2, COL5A2, MXRA8, FOSL2, S100A2, BCHE, GALNT12, TSPAN8, ISYNA1, SNAPC1, CES1, BTG1, CTSG, SMPD1, JUND, G0S2, COQ8A,
LDB2, LGALS3, LY6E, MOXD1, ZEB2, CLIC5, CA11, ACSL1, ZNF331, PTGIS, AKR1C3, MXRA7, DDX3Y, SIK1, LDHB, TPP1, SPART, PTP4A1, MAMLD1, TP53I3, MCOLN1, SNAP25, NCOA2, SLC15A2, CAPN6,
FBXW7, CPM, FABP3, TES, NEU1, CHAC1, SERPINF1, MAST3, FBLN1, DKK1, GATAD2A, TOB1, CCNB2, LYST, VIM, MFAP5, COX7A1, PLPP1, RBKS, GPC4, CFD, PRAME, TSC22D3, SREBF2, AQP3,
ATP8A1, PTGDS, ADGRG2, RASA4, THBS3, NR3C1, EPHX1, EMP1, AREG, ELN, PRKCB, CNPY3, KLF10, ASPN, SFTPA2, ZNF423, PRUNE2, NPTX2, PNKP, ADGRE5, SLC26A2, LAMP5, LEFTY1, CIAO3, TXNIP,
CYP1B1, GRB10, CASP2, ENC1, C2CD2, CUEDC1, SLC39A4, PLAC8, ACSL5, POSTN, COMP, HMOX1, JMJD1C, PGGHG, CXCL5, CITED2, BEX1, PTX3, ATP2B1, KLK11, PELI1, MED1, CAMKK2, ANXA11, DUSP2,
KCNAB2, FOSB, MAP1LC3B, ATP10A, RNH1, ETV5, CAPN2, CTSZ, TAC1, BSG, NR4A2, RGL2, CAP2, PNPLA2, CTH, HS3ST2, OPN3, PCP4, OLFML3, CTSW, RGS4, TRPM4, BTG3, PTPRM, SEL1L3,
EMX2, FHL1, GLS, CAST, AZU1, GUK1, NFATC3, SCPEP1, USP18, SRC, PIKFYVE, INAVA, LY86, GAS1, GNAS, GNA11, KDM5D, HSPB8, COL6A2, CCL5, GGT1, SLC17A7, FAM117A, NAPA, TRPV2,
IL1RN, IDS, GABARAPL1, SELENOP, RRP12, COL6A1, LAGE3, STAT4, CXCL8, ITPR3, IFI44L, SPINK2, GADD45A, S100A9, TUBB6, RORA, MXI1, CHMP6, PPP1CB, SPRY1, RCAN2, LMNA, EGR3, GPX7, PLD3,
RPS4Y1, PDE4D, USP25, EIF1AY, ERBIN, AKAP7, ASS1, NR1H2, ADGRL2, HLA-DQA1, PGC, SPATA20, FABP4, SCGB1A1, TBC1D17, CRYAB
